Gene set: Ozagrel
Species: Homo sapiens
Database: Harmonizome dataset DeepCoverMOA Drug Mechanisms of Action
Link: https://pubchem.ncbi.nlm.nih.gov/compound/5282440
Set type: drug perturbation
Association: gene-small molecule associations by differential expression of gene following small molecule perturbation
Measurement: protein expression by mass spectrometry

High expression (99):
- RGN (regucalcin)
- PCLO (piccolo presynaptic cytomatrix protein)
- PRKD3 (protein kinase D3)
- TAF1L (TATA-box binding protein associated factor 1 like)
- ENO1 (enolase 1)
- PTMA (prothymosin alpha)
- PDGFC (platelet derived growth factor C)
- RWDD1 (RWD domain containing 1)
- CCNYL1 (cyclin Y like 1)
- CLNS1A (chloride nucleotide-sensitive channel 1A)
- PKM (pyruvate kinase M1/2)
- GVINP1 (GTPase, very large interferon inducible pseudogene 1)
- PAIP2 (poly(A) binding protein interacting protein 2)
- KDF1 (keratinocyte differentiation factor 1)
- SAXO6 (stabilizer of axonemal microtubules 6)
- YIF1B (Yip1 interacting factor homolog B, membrane trafficking protein)
- DHRS2 (dehydrogenase/reductase 2)
- TTLL4 (tubulin tyrosine ligase like 4)
- ZNF302 (zinc finger protein 302)
- KMT2B (lysine methyltransferase 2B)
- DNAH8 (dynein axonemal heavy chain 8)
- ARL16 (ARF like GTPase 16)
- PIP4P2 (phosphatidylinositol-4,5-bisphosphate 4-phosphatase 2)
- PMF1 (polyamine modulated factor 1)
- RPL3 (ribosomal protein L3)
- ANP32A (acidic nuclear phosphoprotein 32 family member A)
- PLEKHM1 (pleckstrin homology and RUN domain containing M1)
- POLR1D (RNA polymerase I and III subunit D)
- ATG101 (autophagy related 101)
- RCN2 (reticulocalbin 2)
- DES (desmin)
- TRIP6 (thyroid hormone receptor interactor 6)
- PNPT1 (polyribonucleotide nucleotidyltransferase 1)
- TWSG1 (twisted gastrulation BMP signaling modulator 1)
- RCBTB1 (RCC1 and BTB domain containing protein 1)
- FKBP4 (FKBP prolyl isomerase 4)
- SAV1 (salvador family WW domain containing protein 1)
- PTMS (parathymosin)
- SIMC1 (SUMO interacting motifs containing 1)
- FDXACB1 (ferredoxin-fold anticodon binding domain containing 1)
- LBR (lamin B receptor)
- IER2 (immediate early response 2)
- NLGN2 (neuroligin 2)
- RPL30 (ribosomal protein L30)
- ELOC (elongin C)
- ZNF57 (zinc finger protein 57)
- PRDM16 (PR/SET domain 16)
- PCNX1 (pecanex 1)
- NDUFAB1 (NADH:ubiquinone oxidoreductase subunit AB1)
- COQ4 (coenzyme Q4)
- MED7 (mediator complex subunit 7)
- UBE2D3 (ubiquitin conjugating enzyme E2 D3)
- FUS (FUS DNA/RNA binding protein)
- NAP1L1 (nucleosome assembly protein 1 like 1)
- SEH1L (SEH1 like nucleoporin)
- ADM (adrenomedullin)
- UBE2R2 (ubiquitin conjugating enzyme E2 R2)
- RPS26P11 (ribosomal protein S26 pseudogene 11)
- ZCCHC24 (zinc finger CCHC-type containing 24)
- JPT1 (Jupiter microtubule associated homolog 1)
- HDAC1 (histone deacetylase 1)
- MLLT3 (MLLT3 super elongation complex subunit)
- MAZ (MYC associated zinc finger protein)
- THAP11 (THAP domain containing 11)
- FKBP5 (FKBP prolyl isomerase 5)
- DNAAF2 (dynein axonemal assembly factor 2)
- TRMT112 (tRNA methyltransferase activator subunit 11-2)
- NFYB (nuclear transcription factor Y subunit beta)
- DAP (death associated protein)
- IGFBP6 (insulin like growth factor binding protein 6)
- ZIC5 (Zic family zinc finger 5)
- TANC2 (tetratricopeptide repeat, ankyrin repeat and coiled-coil containing 2)
- EEF1A1P5 (eukaryotic translation elongation factor 1 alpha 1 pseudogene 5)
- TPM4 (tropomyosin 4)
- POMT2 (protein O-mannosyltransferase 2)
- NFE2L3 (NFE2 like bZIP transcription factor 3)
- SPRED2 (sprouty related EVH1 domain containing 2)
- SDF2 (stromal cell derived factor 2)
- TJP1 (tight junction protein 1)
- TCP11L1 (t-complex 11 like 1)
- YBX3 (Y-box binding protein 3)
- FKBP1A (FKBP prolyl isomerase 1A)
- TRIM7 (tripartite motif containing 7)
- CNTN1 (contactin 1)
- NASP (nuclear autoantigenic sperm protein)
- IFITM3 (interferon induced transmembrane protein 3)
- ARRDC1 (arrestin domain containing 1)
- TSEN15 (tRNA splicing endonuclease subunit 15)
- RPL26L1 (ribosomal protein L26 like 1)
- BCLAF3 (BCLAF1 and THRAP3 family member 3)
- ATP8B2 (ATPase phospholipid transporting 8B2)
- PTBP1 (polypyrimidine tract binding protein 1)
- PSMB1 (proteasome 20S subunit beta 1)
- EIF3H (eukaryotic translation initiation factor 3 subunit H)
- MAT1A (methionine adenosyltransferase 1A)
- CNBP (CCHC-type zinc finger nucleic acid binding protein)
- KANK3 (KN motif and ankyrin repeat domains 3)
- FAU (FAU ubiquitin like and ribosomal protein S30 fusion)
- MLLT6 (MLLT6, PHD finger containing)

Low expression (100):
F10, CDC26, ZC3H12A, DDTL, POLR1H, KLHL25, CKS2, STARD5, FAM135B, ZNF714, ZNF35, DGKE, PAH, TAPT1, FBXO17, SUPT7L, ZNF587, MCPH1, GRAMD2B, IFIH1, ZC3HAV1, ZNF808, RPL36A, UBE2A, FAM241B,
S100A5, ITGA7, CLCN2, KIF21B, COL13A1, BTN2A1, KLK6, RNASET2, TNKS2, SLC4A3, OSGIN2, PTK6, PNPO, TMEM184A, PTRHD1, BAIAP2, TMSB10, ZNF564, PDIA4, E2F8, ZMYM5, DOLPP1, RAB40C, HBA1, PPP1R15B,
SERPINE1, PIGW, ANKRD18B, ZNF236, VWA5B2, SLC25A30, SVIP, SERINC1, SLC25A26, ATP6V0C, SERINC5, FBXO46, RBM18, PDGFRL, SGMS2, HINT3, EGR1, FBXL15, LDHD, RNF13, TFAP2C, GFER, ARHGAP23, ZBTB43, PPP1R14C,
COL14A1, CCDC57, NAGS, QTMAN, RHBDF1, ZBTB47, L1RE1, NEBL, GGA1, UNKL, PLA2G12A, CYBA, CUX2, DUS4L, GLMP, NOTCH3, SRD5A3, IER3IP1, UPF3A, ZNF22, RAB26, TMEM147, CALB2, ACP1, CCDC112
